Organism: Homo sapiens
Source: Enrichr library L1000 Kinase and GPCR Perturbations
Set type: genes differentially expressed after knockdown, knockout, mutation or overexpression of the named gene
Resource: https://clue.io/

Up-regulated or higher (300):
ABCA2, ABCD1, ABL2, ACACB, ACKR2, ADAM28, ADAM30, ADAM7, ADAMTS6, AEN, AGRP, ALPG, ALPP, ALX4, AMELY, ANAPC2, ANGEL1, AP5S1, APBA3, APEX1, APOOL, ARFGEF2, ARHGDIA, ARHGEF10L, ARMC6,
ARMCX5, ASCL3, ASH1L, ATG4B, B4GALNT1, BCAS2, BCO1, BLCAP, BPY2, BTRC, C1orf115, C3orf18, CAMLG, CCDC134, CCDC177, CCDC22, CCDC57, CDH3, CDK5R1, CEP57, CFAP74, CGA, CHIA, CHRND, CLPP,
CLXN, COBLL1, COPG1, COPS2, COQ4, COX5B, COX7A2L, CRHR2, CRYBB3, CSNK1D, CST8, CTDP1, CTDSPL, CTIF, CTNS, CXXC1, CYP2C19, DBF4B, DCTN5, DEFB126, DLGAP2, DLGAP4, DNASE1L3, DOCK9, DUS2,
DYNC1H1, EEF2, EFR3B, EIF3F, EIF3G, ELF3, ERICH1, EXOC7, FAF2, FAM174C, FAM215A, FAM234B, FARSA, FASN, FBXL8, FEV, FLJ22184, FN3K, FOXC2, FZD5, GDF11, GDF5, GFRA2, GLYR1, GMEB2,
GOLGB1, GON4L, GOSR2, GPATCH3, GPR87, GPS1, GRM8, GTF2F1, GTF3C2, HAUS2, HCG4, HIVEP3, HLA-DRB6, HMCES, HMGCL, HMGXB3, HOXD9, HPS6, IFNA6, IFT140, IGFALS, IGHD, IGKV4-1, IL36A, IL7,
IMPACT, IRF4, ISG20L2, ITGA9, ITGBL1, JHY, JRKL, KCNG1, KCNJ4, KDM5A, KDM5B, KIF25-AS1, KIFC3, KLF17P1, KLHL25, KLHL26, KLHL35, KLHL7, KRT35, KRT75, KRT84, LAMC3, LARP7, LDB1, LIMS3,
LINC01565, LIPE, LTB4R, LUZP4, MAGEH1, MAMLD1, MAP1S, MAPK8IP1, MED18, MGAT1, MIER2, MKRN3, MMS19, MREG, MRPS27, MRTO4, MTAP, MXD4, MYC, MYCL, MYO5A, MYO9B, NAA40, NBR2, NCAPH2,
NDUFB3, NEUROG3, NLRX1, NPHP4, NPHS1, NRTN, NSUN5P1, NTAN1, NUDCD3, NUDT7, NXF2, NXPH4, OCLM, ODZ3, OR10H3, OR7E14P, OSTF1, PAGR1, PAX1, PCDHA5, PEX11B, PGLS, PHF20, PI4K2A, PIDD1,
PIN4, PIWIL2, PLEKHA6, PLEKHO2, PMVK, POFUT2, POU6F1, PPARA, PPY2P, PRICKLE3, PRKD2, PRLH, PROSER1, PRPH2, PRRX2, PRY, PSG1, PSMB5, PTPA, PTPN21, PTPRM, PXDC1, RAB13, RAB35, RABEP2,
RAD51D, RAP1GAP, RARS1, RBM26, RBP4, RCVRN, RECQL5, RIBC2, RIPOR1, RMND5B, RNF40, RPL21, RPL23A, RPL27, RPL41, RPL9, RPLP2, RPS12, RPS13, RPS15A, RPS18, RPS24, RPS2P45, RRP1, RRP12,
RRP7A, S1PR5, SCGN, SH2D1A, SLAMF7, SLC25A4, SLC5A4, SOCS1, SPSB3, SRM, ST3GAL4, ST8SIA1, SUGP1, SUPT6H, SURF2, SYNGR1, TAF1C, TAOK2, TAS2R13, TBCD, TFR2, THRAP3, TICAM1, TLN2, TMEM62,
TOR1A, TRBC2, TRMT1, TTPAL, TWF2, USP20, VENTXP1, VPS33A, WARS2, WDR25, WIZ, WWP2, XPNPEP3, YJU2, YJU2B, ZGPAT, ZNF135, ZNF174, ZNF221, ZNF224, ZNF35, ZNF562, ZNF668, ZNF74, ZNF771

Down-regulated or lower (300):
RGL1, CNGB3, ST3GAL6, TRMT44, PPIA, TBC1D2B, FAM66D, LOC1720, LOC100127886, MCFD2, HGC6.3, INO80D, TTTY2, NPL, METTL16, IKZF3, UNKL, PCSK6, ZKSCAN8, CDY1, GLRA3, GYS1, MGC13053, IL3, LPA,
FPR1, C6orf62, MTMR7, DDX50, VRK3, RPS28, TMEM43, ADAM22, IL13RA1, MAGEB4, SPATA1, ZPBP, GET3, OSGIN2, LUZP2, HILPDA, DCAF13, PMCHL1, SLC6A13, PANX1, STXBP3, SYNJ1, PBOV1, SLC25A16, RAB6A,
IFNA5, OPRM1, ASTN1, ITGA7, DAB1, ZNF355P, SPO11, TBC1D29P, NAALAD2, SLC25A30, BID, OMG, GP5, EGF, ANKRD34C, MAPKAP1, LPAR4, PHEX, PIR, DDX4, ZZEF1, LCT, PDE6C, RAB9BP1, CDC7,
TMEM209, TAF1A, CYP2B6, UTP14C, SRR, KIF2A, IQCB1, DAPK2, CBR1, USP21, TTPA, SERGEF, KLHL20, TMLHE, YBX2, ABCB11, LRRC37A3, SLC6A20, CCDC144A, LIPC, HACD3, PPEF2, AP4E1, HADH, ZNF780B,
SCN7A, TRPC3, OR52A1, MPI, KDM3A, TUBGCP5, SYN3, NABP1, SLC22A4, ZNF484, RPL17, NOVA1, GCM2, FAIM2, TMEM50A, ZNF550, CDC14A, HOXA10, HNRNPA3P1, AHCYL2, ZFAND5, PDE8A, TRPC6, MIA2, RPL5,
USP34, OR2B2, DDX28, KIF21B, GRK6, ZNF157, SNX6, TIGD6, PTTG2, ADCY10, RUNX2, ITSN1, PFKP, GPR75, DLEU1, POLDIP3, SKP2, ERP44, SPATA31F2P, MMP19, PIGN, ARHGEF16, USP9Y, AP3S2, RPP14,
CDKAL1, HCG4B, ANKRD13C-DT, VLDLR, SLC27A6, IFT46, LDLR, KLHDC8A, XYLB, CEBPA, DKFZP434C153, H4C6, UBA7, ERAP2, RFX3, STK25, PKP4, BAZ2B, TRAK2, STX2, CYP51A1, MGAT5, LPCAT4, SPICE1, LRRC75B,
SOX4, GNRH1, MRPL9, GPR85, ADRA1B, GAD2, GABRA3, STAMBPL1, RBBP7, TPI1, CAVIN2, OPN3, ANGPTL3, HMGCS1, MTCL2, COL18A1, MCF2L2, CFAP43, RPS5, APLNR, POLR2C, GGH, ANKRD36BP2, SLCO1A2, PPP2R5A,
IPO7, TNFAIP2, REEP1, KCNK13, TSC22D2, SLC35B1, CRK, PISD, ZNF41, YY2, SNAP25, CLCC1, LIME1, AMMECR1, TADA3, H2BC15, SYCE1L, OAS1, RIT1, BBS9, ASTE1, ITGB1, NUDT9, MAGT1, VPS53,
VEZT, MBD2, YIPF6, FMO6P, TWF1, VDAC3, SLC2A11, CAMTA1, RAD21L1, HLA-A, CHN1, ALG8, N4BP2L1, LOC100505960, SLC5A3, LRP10, AKAP6, EFCAB14, ZNF81, EIF5A2, FAM13C, EPB41L5, RNF114, NIN, POLD1,
SNAP91, ZPR1, MAPK14, MAX, TRPM3, DNM1, LARP4B, HNF4G, MORC1, TEX12, MOG, SH3GL3, DALRD3, GNAI1, KCTD2, SLC24A2, ZFY, ARMC8, ZNF24, PPP1R12A, FAM149B1, NBL1, JADE3, LILRA2, GNG3,
ATP6V1G1, TNK1, SLC25A31, TIMELESS, EXOSC1, MROH9, TAS2R14, ZNF675, FBXO4, AAK1, EXPH5, IFNA1, LECT2, PLAT, KCNJ13, PPP1R17, IL18RAP, ADCY3, HAB1, AZGP1P1, ADH6, AFM, TMEM115, NRP1, ARCN1

Gene list: MYLK knockdown 96h A375
